Gene list: GSE77108 8 V 1 SAHA HUMAN
Species: Homo sapiens
Database: Enrichr library RummaGEO DrugPerturbations 2025
Study: GSE77108
Set type: genes differentially expressed after treatment with a drug or compound
Resource: https://rummageo.com/

Up-regulated or higher (1161):
A4GALT, AADAC, ABCA2, ABCA3, ABCC1, ABCC3, ABHD14B, ABHD8, ABLIM3, ABR, ACAA2, ACD, ACKR1, ACOT13, ACP7, ACSL1, ACTA2, ACTG2, ACTN1, ADA, ADAM9, ADAMTS1, ADAMTSL4, ADGRA2, ADGRB3,
ADGRE5, ADGRG1, ADGRL1, ADIPOR2, ADIRF, ADRA1B, ADRB1, AGRN, AK5, AK9, AKR1B1, AKTIP, ALAD, ALDH18A1, ALDH1A3, ALS2CL, AMIGO1, AMIGO2, AMN1, ANGPT1, ANGPTL4, ANK3, ANKRD1, ANKRD13B, ANKRD24,
ANKRD33B, ANKRD44, ANKRD65, ANO4, ANPEP, ANTXR1, ANXA2, ANXA3, ANXA4, ANXA5, ANXA6, AP1S2, AP1S3, AP3S1, AP3S2, APEH, APLP2, APOBEC3B, APOBEC3C, APP, AQP7, AQP7B, ARHGAP22, ARHGDIG, ARHGEF10L,
ARHGEF25, ARL17B, ARL2BP, ARL4C, ARL4D, ARL6IP5, ARPC3, ARPIN-AP3S2, ARSD, ARSK, ART4, ASAH1, ASCC1, ASIC1, ASPH, ATOH8, ATOSB, ATP13A2, ATP2A3, ATP2C1, ATP5F1C, ATP6V0D1, ATP6V0E2, ATP6V1D, ATP6V1E2,
ATP8B3, ATXN10, AXL, B4GALNT4, B4GALT1, BACE1, BBOF1, BCAM, BCL2L13, BCL6, BCO2, BDNF, BEX2, BEX5, BICC1, BIN1, BKGD, BMPR1A, BOK, BOLA2-SMG1P6, BORCS5, BTBD3, BZW1, C11orf87, C17orf113,
C19orf33, C1D, C1GALT1C1, C1orf115, C1orf21, C1orf216, C1orf226, C5, CACNG6, CACNG8, CADM3, CADPS2, CALM2, CALM3, CALU, CAMK1, CAMK2N1, CAMK2N2, CAMTA2, CAP1, CAPN2, CAPN5, CARD11, CARMIL1, CAV2,
CAVIN1, CBX6, CCBE1, CCDC27, CCDC32, CCDC50, CCDC68, CCDC69, CCDC85A, CCIN, CCN2, CCND1, CCNE1, CD200, CD274, CD3E, CD44, CD59, CD68, CD9, CD99L2, CDC16, CDC42EP3, CDH11, CDH2,
CDH24, CDH4, CDK5R2, CDKN2A, CDKN2B, CEACAM19, CEMIP2, CERCAM, CES4A, CFAP45, CFAP46, CFH, CFL2, CHORDC1, CHST3, CIB2, CITED2, CKS2, CLCC1, CLDN1, CLDN11, CLEC3B, CLHC1, CLIC3, CLMP,
CLSTN1, CMBL, CMIP, CNIH4, CNN3, CNTN3, COG8, COL17A1, COL4A1, COL4A2, COL4A5, COL4A6, COL5A1, COL6A1, COL6A2, COL8A1, COPG1, COPG2, COPS6, COPS7A, COPZ1, COPZ2, CORO1C, CPA4, CPNE7,
CRABP2, CRCP, CRELD1, CREM, CRYL1, CSF3, CSRP1, CXCL16, CXCL3, CYBRD1, CYFIP2, CYP21A2, CYP26B1, CYTH3, DAD1, DAW1, DBNDD1, DCAF6, DCBLD2, DCTD, DDAH1, DDR1, DDX3X, DDX47, DDX60L,
DEGS1, DGKA, DHFR, DHRS4L2, DHRSX, DIO2, DIP2C, DKK1, DKK3, DLG1, DNAH8, DNAJC15, DNASE1, DNASE1L1, DNPEP, DOCK5, DPAGT1, DPH3, DPH6, DPP4, DPP7, DPY19L1, DPYSL4, DRAM1, DSTN,
DUSP10, DUSP12, DUSP14, DUSP16, DUSP3, DUSP8, DYNC2I1, DYNLL1, DYNLT3, ECE1, ECI2, ECSCR, EDA2R, EDNRA, EFEMP2, EFNB1, EGFR, EGLN1, EGR1, EI24, EIF1AX, EIF2S3, EIF2S3B, EIF3L, EIF4A2,
ELFN2, ELL2, EML2, EMP3, ENDOD1, ENO2, ENTREP2, EPAS1, EPB41L1, EPS15, EPS8, EPS8L2, ERAP2, ERCC6, ERGIC1, ERI1, ERLIN2, ERLN, ERMAP, ERMARD, ERRFI1, ESM1, ESPN, ESYT2, ETNK2,
ETV1, EVA1C, EXT1, EXT2, EZR, FAH, FAM107B, FAM114A1, FAM124A, FAM131A, FAM131C, FAM177A1, FAM20C, FAM3A, FAM90A1, FASN, FBLIM1, FBLN2, FBN2, FBXL18, FBXL5, FBXW8, FDXR, FERMT2, FEZ2,
FGF13, FGFRL1, FGG, FGL2, FHAD1, FHL2, FIG4, FILIP1L, FKBP10, FKBP11, FKBP1A, FKBP5, FKBP7, FKBP9, FLT1, FN3K, FOSL1, FOXL1, FSTL1, FSTL3, FUCA1, FUT8, GADD45A, GADD45B, GALNS,
GALNT11, GALNT2, GAMT, GARNL3, GAS6, GATA3, GATAD2A, GBP1, GBX2, GCFC2, GDF5, GFPT2, GIPC3, GJA5, GJD3, GLI2, GLIPR1, GLIPR2, GLRX, GLT8D1, GLTP, GM2A, GNAZ, GNG10, GOLGA2,
GORASP2, GPC4, GPHN, GPR153, GPR158, GPR4, GPRASP2, GPRC5A, GRB14, GRID1, GRK3, GSN, GSTM3, GSTT2B, GTF2H5, GTPBP6, H2AC6, H4C15, HABP4, HACD1, HAS3, HDLBP, HEBP1, HEG1, HES2,
HEY2, HFE, HGSNAT, HHIPL1, HIF3A, HLCS, HMGA1, HMGA2, HOPX, HOXA1, HPCAL1, HRCT1, HRH2, HRH3, HRNR, HSD17B12, HTR1D, HVCN1, HYAL2, IAH1, IDS, IFFO2, IFITM2, IGFBP1, IGFBP3,
IGFBP5, IGFBP6, IGSF9, IL13RA1, IL17D, IL17RA, IL18R1, IL1R1, IL33R, IL4R, IL6, ILK, IMMP2L, INSR, INSYN2B, IQCB1, IQSEC2, ITGA3, ITGA4, ITGB4, ITGB5, ITM2A, ITPRIP, JADE2, JUN,
KANK1, KANK2, KBTBD7, KCNAB1, KCNN1, KCNS1, KCNT2, KCTD12, KCTD19, KCTD21, KDELR1, KDELR2, KDM5C, KIF1C, KIF3B, KIF3C, KLF10, KLF4, KLF6, KLF9, KLHL13, KLHL36, KLHL5, KLK10, KRT15,
KRT19, KRT8, KRT80, KSR1, LACTB, LAMA2, LAMA5, LAMB1, LAMB3, LANCL1, LAPTM5, LASP1, LATS2, LDLR, LEPROT, LGALS3, LGALS3BP, LGALSL, LGR4, LHFPL2, LHFPL6, LIMA1, LIMD1, LIMS2, LINGO1,
LIPG, LMBRD1, LMNB2, LMO7, LOX, LOXL2, LOXL4, LPIN2, LPIN3, LRFN1, LRFN3, LRP11, LRP3, LRRC20, LRRC23, LRRC3, LRRC8E, LTBP1, LTBP3, LXN, LYPLAL1, MAF, MAFB, MAGED1, MAGED4,
MAGI2, MAN1A1, MAOA, MAP3K14, MAP3K5, MAP4K1, MAP4K5, MAP7D3, MAPDA, MAPK9, MAPRE1, MAPRE3, MARCHF4, MAST3, MB21D2, MBLAC2, MBTPS1, MCL1, MCTP1, MDFIC, MEGF6, MEI1, MELTF, MEST, METTL27,
MFAP2, MFSD1, MGARP, MGLL, MICA, MIF4GD, MILR1, MKNK2, MKRN3, MLF1, MMP24OS, MOB3A, MORC4, MPC2, MPZ, MPZL1, MPZL2, MRAS, MRC2, MSANTD3, MSH3, MSMO1, MSN, MSRB3, MT1E,
MTARC2, MTCH1, MVB12B, MVP, MXRA7, MYADM, MYBL1, MYC, MYL12A, MYL12B, MYL6, MYL9, MYO1E, MYOD1, MYRF, MYRIP, MYZAP, NAAA, NACC2, NALCN, NALF1, NAPRT, NAV1, NBPF10, NBPF26,
NBPF3, NBPF8, NCOA3, NCOR2, NCSTN, NDEL1, NDFIP1, NDN, NDRG1, NDRG4, NDST1, NDST2, NEDD9, NEGR1, NEK6, NEK7, NEURL1B, NEXN, NFE2L3, NGEF, NHERF1, NHERF2, NIBAN2, NIPA1, NLRP2,
NME6, NOMO1, NOX1, NPC2, NPIPA5, NPRL2, NPTN, NR2F1, NRG1, NRXN3, NSG1, NT5E, NUAK1, NUCB2, NYAP1, OAT, OMD, OSBPL1A, OSBPL3, OSTC, OTOGL, OXTR, P2RY2, P3H2, P4HA2,
PABIR1, PABPC1, PACRGL, PACS1, PAFAH2, PALM, PALMD, PAPPA, PAPSS2, PARD3, PARVA, PATJ, PBX3, PCCB, PCDH10, PCDHA1, PCDHB10, PCDHGA1, PCDHGA3, PCDHGA4, PCDHGB7, PCED1B, PCGF2, PCGF5, PCID2,
PCOLCE2, PDE10A, PDE1C, PDE4DIP, PDE5A, PDGFC, PDLIM1, PDLIM2, PDLIM3, PDXK, PEA15, PECR, PEDS1, PELI3, PER3, PERP, PEX12, PFKFB4, PGRMC2, PHKA1, PHLDA1, PHLPP1, PIEZO1, PIGK, PIGP,
PIGS, PIGZ, PIR, PITPNA, PITPNM1, PITPNM3, PIWIL4, PKP2, PLA2G12A, PLA2R1, PLAT, PLAU, PLCD1, PLCD3, PLEC, PLEK2, PLEKHA6, PLEKHG4, PLEKHM1, PLK2, PLP2, PLPP1, PLPPR2, PLS1, PLSCR3,
PLSCR4, PLXNA1, PLXNB3, PLXND1, PM20D1, PNKD, PODXL, POFUT1, POLH, POLK, POLR2J3, POMGNT1, POMZP3, POSTN, PPA1, PPARG, PPDPF, PPM1J, PPP1R13L, PPP1R3C, PPP3CA, PPP3CB, PRDM11, PRELP, PRG2,
PRKAG1, PRKAG2, PRKX, PRR15, PRR16, PRR5, PRSS23, PRSS3, PSD3, PSG3, PSG4, PSG8, PSG9, PSTPIP2, PTCHD4, PTGDS, PTGER4, PTGFR, PTK2B, PTPN1, PTPN21, PTPN3, PTPRJ, PTPRS, PTX3,
PUDP, PVR, PXDN, PYCR1, RAB10, RAB11A, RAB11FIP1, RAB1A, RAB6B, RAC2, RANBP17, RARG, RARRES1, RASAL3, RASSF3, RCC1, RECK, RETSAT, REXO2, RFESD, RFLNA, RFTN1, RGPD1, RGPD2, RGPD3,
RGPD8, RGS10, RGS4, RGS7, RHBDF1, RHOA, RHPN2, RIMBP3B, RIPOR1, RNASET2, RND3, RNF121, RNF14, RNF144B, RNF150, RNF170, RPF2, RPL21, RPL22L1, RPL23, RPL36A, RPS14, RPS18, RPS4X, RPS6KA2,
RRAS, RRAS2, RSPH3, RSU1, RTN4, RUSC2, S100A10, S100A6, S1PR3, SACK1G, SALL3, SARDH, SCFD2, SCYL1, SDC1, SDC3, SDCBP, SDHC, SEC14L2, SELENON, SELENOW, SELPLG, SEMA3C, SEMA3D, SEMA3F,
SEMA4F, SEPTIN2, SEPTIN9, SERF1A, SERINC1, SERINC3, SERPINA1, SERPINA3, SERPINB7, SERPINB9, SERPIND1, SERPINE1, SERPINE2, SERTAD2, SFTPA2, SFXN3, SGCG, SGK1, SH2D4A, SH3BGRL2, SH3BGRL3, SH3BP2, SH3BP4, SH3KBP1, SH3YL1,
SHC1, SHC3, SIDT2, SIX1, SKI, SLC16A1, SLC16A12, SLC16A2, SLC17A5, SLC1A1, SLC1A4, SLC20A1, SLC20A2, SLC25A12, SLC25A37, SLC26A11, SLC26A2, SLC29A1, SLC29A3, SLC2A10, SLC30A4, SLC35E1, SLC37A3, SLC37A4, SLC38A1,
SLC43A2, SLC44A1, SLC44A2, SLC44A5, SLC47A1, SLC51A, SLC66A3, SLC6A8, SLC7A14, SLC9A8, SLC9D1, SLIT3, SMAD3, SMAD6, SMAD7, SMAD9, SMAGP, SMC1A, SMIM14, SMIM45, SMN1, SMOX, SMURF2, SNAI2, SNAP29,
SNCG, SNX6, SNX8, SORBS3, SPARC, SPATA18, SPATA24, SPATA7, SPATS2, SPOCD1, SPOCK1, SPRED3, SPRY2, SPRY4, SPRYD3, SPTBN4, SRF, SRGN, SRPX, SRPX2, SSR3, SSTR1, SSTR5, ST7L, STAB1,
STARD4, STEAP3, STIM1, STK10, STK17A, STK32A, STK39, STMP1, STOM, STON1, STS, STX1A, STX2, SUGCT, SULF1, SULT1A3, SUMF1, SUMF2, SURF4, SUSD2, SYAP1, SYBU, SYNGR1, SYNJ2, SYT15B,
TADA2B, TAF13, TAF1B, TAGLN, TAGLN2, TBC1D2, TBC1D22B, TBC1D2B, TBC1D3D, TBC1D3I, TBL1X, TBXA2R, TCAF2, TCEAL8, TCN2, TCTA, TCTN2, TDRP, TEAD3, TEF, TFE3, TGFA, TGFB2, TGFBI, TGFBR3,
THBD, THBS2, TIMP1, TIMP2, TINAGL1, TIPE3, TJP2, TLN1, TLX1, TM2D1, TMBIM4, TMED4, TMEM100, TMEM106C, TMEM129, TMEM141, TMEM151A, TMEM156, TMEM164, TMEM170B, TMEM214, TMEM25, TMEM254, TMEM35A, TMEM35B,
TMEM38A, TMEM50A, TMEM50B, TMEM54, TMEM61, TMEM8B, TMEM9B, TMT1A, TMTC1, TNFAIP1, TNFRSF10D, TNFRSF21, TNS1, TNS2, TOM1L1, TOM1L2, TOX, TOX2, TPM1, TPM4, TPRG1L, TRA2A, TRIM67, TRIM7, TRIOBP,
TRNP1, TRPC1, TRPM4, TSC22D3, TSEN2, TSPAN33, TSPAN8, TSPAN9, TSPEAR, TTC12, TTC27, TTC7B, TTF2, TTLL12, TUB, TUBB3, TUBGCP2, TXN2, TXNDC11, TXNIP, TXNRD1, TXNRD3, TYRO3, UAP1, UBA1,
UBASH3B, UBE2A, UBL4A, UBR1, UFM1, UGDH, UHRF2, ULK2, UNC5B, URGCP, USP40, VAPB, VAX2, VCAN, VCL, VEPH1, VMP1, VPS11, VPS37D, VRK3, VSIR, WBP2, WDR31, WDSUB1, WHRN,
WIPI1, WNK4, WNT2B, WSB2, YAP1, YBEY, YIPF5, YPEL5, ZBTB4, ZC3H7B, ZCCHC24, ZDHHC2, ZDHHC7, ZFP36, ZFP36L1, ZFP92, ZFPM1, ZFX, ZFYVE21, ZG16B, ZHX3, ZNF114, ZNF175, ZNF185, ZNF32,
ZNF395, ZNF469, ZNF503, ZNF558, ZNF595, ZNF703, ZNG1A, ZNRF3, ZRSR2, ZXDB, ZYX

Down-regulated or lower (1271):
LRMDA, LSG1, INTS6L, GPR176, KIF26A, LPAR4, CPXM2, FGD5, CPT1C, TMEM150C, N4BP3, FAR2, PHLDB2, ALDH2, BMP4, MOV10L1, CERT1, ZNF415, HCLS1, EPHA4, CCNJ, KLHL29, GLYAT, CXCR4, GALP,
PRAG1, DCAF12, MCM10, CCDC152, CLEC9A, SULT1E1, ZNF711, SH2D3C, CNTNAP1, VWCE, ASPHD2, TBX18, MED28, GPX3, MPG, ARTN, PKP4, YPEL2, CRYBG1, SASH1, TIA1, SULT1C4, CASP8, FGF16, ARHGAP25,
INO80C, PRRG1, PSMA3, ADAMTS13, DAGLA, GOLPH3L, TLR6, TAF1D, GAA, HSD17B11, MYO5C, TSPAN18, DDX39B, NRP2, UTY, FOXRED1, CWF19L1, NMI, TUBGCP4, CXCL12, HMGB1, KIAA1217, FANCM, CFI, HAUS1,
RAB6D, GLT8D2, LRRC4C, ZNF496, C1GALT1, XG, CA13, MMP1, GIMAP4, MCM3AP, CPXM1, GOLGA8H, LHX4, WASF2, HLA-DRB3, AMTN, CYTL1, VAMP8, OLFML3, NDUFA12, ZNF251, PHGDH, TXNRD2, CSGALNACT1, ATP2B1,
EMP1, LRRC37A2, PRKACB, SAMM50, FABP4, EMCN, CHKA, HMGN5, GYPC, NUP107, FLG, ARMCX5, CRISPLD1, FRMD5, FUCA2, ITPKB, SMAD1, SORBS2, ZNF462, PNISR, ANLN, RASSF9, KCNE3, SPECC1, NCKAP5,
THSD1, HDAC2, NOL11, AOPEP, ADAMTS3, TSPYL5, ENC1, CFAP91, SDR42E1, ARGLU1, GBGT1, CRACD, VGLL4, TNR, KHDC1, FAM241A, JPH1, CHEK1, ODF2L, TMEM131L, AARS1, ACSS1, RAB3IP, CFAP54, ZNF300,
P2RX7, ZNF793, PTPN13, TSKU, GJA4, FASTKD1, CD109, FRMD3, BACE2, POF1B, ARRDC2, STAP2, MAP3K4, WSCD1, NEFH, NOTO, CXXC1, MYO1E, SLC16A4, ZSWIM5, ZNF141, LARS2, CRACR2B, TDG, VWF,
RORB, COCH, CBLN2, CCNE2, ZNF418, FAM124B, PZP, REPS2, SFXN1, DCAF4, MLLT10, GYG1, VCPKMT, SUSD1, HTR1B, PDE6B, NTN4, CHST4, ZNF117, EHD3, HOXA5, POLA1, POLR1B, LEPROT, SYNCRIP,
SLC37A1, ZNF641, PPP1R16B, CRPPA, SREK1, PGAP4, TP53I11, S1PR1, VWA8, ELMOD1, GIMAP1-GIMAP5, PTGS1, MAB21L2, LRIG3, HACD4, NEDD1, FRAT1, DCAF12L1, RSPRY1, EFNB2, NUDT4, FANCI, KCNH8, CX3CL1, OR10A6,
PLSCR1, FBXO5, GPR173, TSPAN2, RIPK2, TNFRSF19, ZSCAN18, CLEC1A, MASTL, ANGPT2, ZNF345, NEMP2, DSCC1, TMCC3, CYP2E1, CYB5R2, MTHFD1, PPP1R9A, PSME4, BHMT2, GAB3, OR3A2, CEACAM21, PCDHGB5, RPS4Y1,
GIMAP8, GULP1, WARS1, STK38L, GGT7, CCDC14, MRPL35, MFSD6, ROBO4, PALS2, HOXB7, PXMP2, ZNF681, LPAR6, CPAP, SGIP1, SETBP1, UBA7, HIP1, ADA2, ANKRD55, INKA1, TIFA, SASS6, ZNF675,
DCUN1D3, TGFBR2, CXCL10, SYTL5, STAT5A, MRC1, ADCY4, ZKSCAN7, NDC80, NYNRIN, TMEM97, CTHRC1, ADGRL4, ZNF516, JAM3, PCDHGA12, MSR1, ITGA1, ING3, TSEN15, GALNT15, LIMS1, DDIAS, ZNF367, RPL9,
ZFY, USP51, PLCG2, MRTFB, COL24A1, RMP64, PDE11A, NOL4L, MYO15B, FIGNL2, ZDHHC14, IL18, GINS1, SUSD5, CCDC169, FGFR3, MAD2L1, SP140L, SAMD5, CXCL11, GSTM1, RERE, LIMCH1, ABCA6, SLTM,
CASP1, ZCCHC12, MSH2, RALGDS, TRIT1, AREG, IGFBP2, ZNF577, CNOT10, ZNF69, ARHGEF35, ADRA1A, LARP1B, NREP, STK32B, NOMO3, CHSY3, FSIP2, TIE1, USP26, MAP3K3, NABP1, ZFP3, BMP5, CNRIP1,
PLCB1, C3AR1, GDPD5, ZNF254, GYPE, SLFN13, L3MBTL3, ZNF286A, VWDE, APOBEC3G, NOMO2, GRAP, TSPAN13, TLR1, MUL1, PNMA2, TMEM237, ZNF124, NRROS, SPESP1, TBC1D4, SH3BP5, MRPS31, EIF1AY, CREB5,
PLA2G4C, CLEC12B, PCCA, DCAF12L2, MMP15, DACH1, NFATC4, HOXD1, CERK, WSB1, FUBP1, CTSC, FAM13A, HOXB6, CHRNA5, FILIP1, C2orf92, RAVER2, FAM110D, CCL5, TMEM87A, B2M, DBF4, ZSCAN16, COL1A2,
RNF212, ODAD2, NIPAL2, PSAT1, SSX5, AGAP4, VSIG2, CDC123, DDX41, LNX1, RASSF4, FGF5, OLFM2, NCBP3, SCG5, ATP8A1, TMEM255B, ADAM28, KBTBD12, FBXL13, ZNF90, CNOT2, KLHL23, GRM7, PIK3CG,
ERV3-1, MYO1B, DDX52, PMPCB, HLA-A, ASAH2B, RIMS1, ICA1, KATNIP, RELN, ARHGEF33, TM4SF18, MAP10, BCL2L11, TRO, PRDX5, TNFSF10, DKK2, RUNX1T1, SATB1, ITGA6, TANK, PALD1, TP53RK, RIMBP3,
JCAD, RAB3C, RASSF2, METTL17, SPMIP4, SUPT16H, LAPTM4B, TBC1D7, ABCA12, PDE7B, ZNF738, PDE3B, MYLK4, DDX5, ZNF429, NRK, OGT, BTBD19, CSMD1, NAPG, CLDN7, PHF14, BZW2, EIF2S2, SLC25A40,
RLN1, PLCB2, COL12A1, FIGNL1, TPMT, CCDC170, ZNF423, EDNRB, RSPO3, HERC5, KIAA0040, CDCA7, FLVCR2, TNFRSF10A, CLASP2, SCIN, UVSSA, HSPBAP1, SLC41A2, SRSF11, NOX4, PPP1R15B, CEP164, CDA, PGM2,
CTDSP2, PABPC5, SV2A, CYB5A, ZNF85, CBX3, WIPF1, ADAM21, TRIM74, TCF7L2, FIRRM, CKAP2, ANGPTL2, BDH1, CBX2, APOD, GAS7, ALDH1A1, PIM3, GGA2, RASGRF2, RHOBTB1, KIAA1958, CRLS1, DYNC2LI1,
ZNF714, EPHB2, LRPPRC, C14orf132, DPYSL3, SLC15A1, SPTBN5, FOXF2, ENPP1, PTCHD3, KLF8, PBX1, PTPRE, MYO1D, MAPK13, LRRC70, TAF9B, SORD, TACSTD2, LRCH2, GMFG, SLC43A3, AKAP5, HMGN2, PIGU,
KLRG1, SNRK, DLL1, USP2, ALPK3, SLFN11, PRPF38B, ZNF84, SIRAL2, SCN5A, DARS2, GIPC2, ZMYND8, HNMT, ADAMTS18, ASF1A, MS4A6A, IL7, RGS7BP, AP3M2, FEZF2, CACHD1, NPIPB7, TRIM16, ETV6,
ARHGEF40, ZNF713, TRIM5, DNMT3A, RALA, COLEC12, BGN, TIMM17A, C8orf88, ARHGEF15, PUS7, COA1, SETD9, MAGEH1, AIF1L, ZNF501, GLUL, PTGIS, RGN, CARD16, CFAP73, OR2A42, NARS1, BDKRB2, C1QTNF6,
SHC2, CYRIA, GDAP1, CDCA7L, METAP1, SHROOM4, GNG11, SLC5A9, GSTT1, RBMXL2, PWWP3B, GPRIN3, SLC16A5, CTSO, FREM3, KIT, NRP1, NIBAN1, TPD52, ANP32E, YAE1, CASP7, CCNJL, PTN, LRRC61,
UPF2, SOX17, HMGB3, MEX3A, ZNF708, NETO2, RFC3, IL3RA, AP1AR, HOXA6, DHX9, PCDHGB3, SLC38A5, BEND3, TMEM26, FHIT, MAP2K6, ITPR1, TPGS2, SGCE, PYCARD, FMNL3, BCL11B, RWDD2B, PPM1K,
RIPK3, ZIC1, ZSCAN23, ZNF93, ACOT1, CHN1, FBXO32, ZNF680, ZNF880, ZNF521, ZFHX4, ZNF215, TAS2R20, GOLGA8A, CCDC125, RBMY1D, GIMAP6, ZNF514, NTPCR, MMP12, DIPK2B, PROS1, CD47, ARMH3, SPEG,
GLIS3, XRN2, GSAP, SMIM30, TNFSF4, AASS, MDFI, CCL14, THOC1, PARP15, AMPH, ZNF618, ADGRF5, RASSF8, ETV4, MAP3K21, RCC2, PSMB9, GCNT1, MCM8, CEBPZ, M6PR, ARHGAP27, PRKCQ, PROM1,
RBP1, HOXA7, REM1, JUP, FOSL2, MYO10, NRDE2, FAM171B, CEP57, OXCT1, AGAP9, KCNMB3, CAVIN2, MMP2, NUDT11, CP, LY96, RNF125, LARGE2, MERTK, NUP42, NFRKB, SLITRK6, VWA1, PCSK1,
WARS2, RBM12, PRXL2A, IHO1, FLT4, APLN, PLEKHG1, MCF2L2, EZH2, POC5, ZDHHC6, SEMA3A, NPIPA9, MEX3B, AK4, PHYKPL, TXNDC5, LRRC8B, KCNJ5, LMO2, NINL, CLCNKB, PANX1, PPP3CA, TBC1D1,
SEPTIN4, OSBPL10, METAP2, CPA4, TPBG, GASK1B, PELI2, IFI16, ECHDC3, CCND2, DYSF, DENND11, HACD3, GABBR1, ZNF662, LAMP3, RNF40, ZBED3, DYNLT5, NOD1, CYYR1, ARHGAP9, MPPE1, SCAMP5, ALG8,
PLAAT1, CADM1, OR1J4, A2M, HDGFL3, NRIP3, DENND2B, FNBP1L, LAP3, TSPAN12, FCRLB, MOCOS, ZNF207, ZNF3, ACE, CENPC, PNN, PRCP, CTSK, GIMAP2, MSH6, LILRA2, FLII, PTCH1, ZNF544,
ZNF439, PAX9, TM4SF1, RNFT1, TMSB4Y, PDE4D, CTNNA3, C1orf54, RPGR, FOXO1, DLGAP5, PAXBP1, ZNF660, HLA-DPA1, ARSL, IL19, MEF2C, NMT2, RAD21, CLEC2D, PEG10, PPP1R13B, NCAM2, TTC17, NAGS,
ZIC4, MMP17, CDK2AP1, SYCE1, OCLN, GBP4, CCRL2, CCDC138, HLA-F, AFAP1L2, DHRS9, ZNF334, PRDM8, CLEC1B, ARG2, SLC9A9, IPO11, RGL4, PDE4B, CXCL6, EFNA1, HLA-B, RAMP2, PPP1R14A, MLLT11,
ROBO1, HIBCH, SLC25A29, SH3TC2, DTWD1, RGL3, DEPP1, CLU, ANKRD45, COL27A1, ABCG1, PDE3A, GPR65, PAICS, MLLT3, DNAH2, RIMKLB, SEMA6A, NHSL1, CENPU, RBM25, CALCRL, RGCC, LCORL, LACC1,
TRIM6-TRIM34, MTMR2, CYP4V2, TLL1, CLIP2, GOLGA8M, VASH1, HOXA10, PLCG1, PSMA4, COL25A1, FABP5, CHD4, EFNA5, FRAT2, PINLYP, PKN1, LRIG1, EGFLAM, ACSM4, TTC38, TSPAN15, GRIK5, DNAAF11, OAF,
UNC5A, ALDH3A2, ZNF608, MCCC1, H2AZ1, ZNF486, BAG2, ANK1, RASGRP3, PDCD1LG2, SEMA3G, GTF2H2, CAMK1D, SEMA6D, GBP2, RUNDC3B, ERC2, PHACTR1, KLHL20, GPR162, CFAP57, ZNF682, GCNT2, SELENOP, TMEM144,
TOP3A, ZC2HC1A, NUP155, ACVR2A, RAPGEF4, MICB, GLMN, SUPT3H, DHX15, TDRD9, LRP8, APCDD1L, ITPRID2, SOCS3, PMAIP1, GIMAP7, TFPI2, SPRYD4, VCAM1, PLCXD1, PCDHB16, RAP2C, MMUT, LBR, WNT9A,
MAN1C1, SPNS2, GCA, SNCAIP, MRAP2, USP45, ECD, DCD, ZNF320, PPIL3, STAU2, DNALI1, RAPGEF5, GRAPL, NLRC5, SLC25A21, KPNB1, SPTBN2, ATXN7L2, SEZ6L2, DHX33, SPSB1, NCAPG2, PTBP2, TMEM268,
PTER, CUBN, ZNF792, F8A3, HSF5, NUDT12, DBF4B, HNRNPH1, ZNF419, USP9Y, ACSM3, MCM6, HAPLN1, NRN1, B3GNT7, CNOT6, CRTAC1, EXTL2, LOC100288966, ZYG11A, SALL2, GLB1L, CCNL1, CYRIB, TTC14,
PRICKLE1, CHST15, SLC22A17, NOTCH1, FST, GOLGA8B, CASP3, CCT2, SPATA22, TRIL, SOX4, TRIM66, SMIM19, ZSCAN12, PCDHGA11, FAM89A, ARL4A, RBM6, CD69, TMEM88, CMTM7, ARL5A, PAQR8, ACIN1, BTN3A2,
MIXL1, PDGFB, ZNF311, PIK3C2B, RRM1, PREX2, NPAS2, SIM1, TARS1, OR51D1, ZNF883, NOTCH4, TRIM59, AKR1C1, PRKCH, SOBP, LIX1L, OGFRL1, EDRF1, MYLK, CENPH, TAPBPL, BCL6B, AMPD3, DDX3Y,
SYNJ2BP-COX16, IDO2, ROBO2, CNTNAP3, DGKE, SOX18, ELMO1, CMC2, HMCN1, TSHZ3, AP4B1, KIF15, HHEX, TCTN3, NPIPA2, GSTM5, TFDP2, MMRN1, SLC2A3, PSMB8, MCM4, ST8SIA4, PRR5L, DDX11, CENPN,
ASB9, NPM1, RCAN3, NAMPT, RABGAP1, NINJ2, BMF, ENTPD1, MTF2, UNC13D, FGFR1, KDR, ST6GAL1, SMIM10L2B, STEAP1B, SVIL, LCP2, WDR41, ZNF506, TNFRSF11A, FAM78A, ERCC6L, SNX25, GALNT1, KLHL6,
BMX, RNF145, MDK, IL15, APOL1, PHTF1, CHAC2, FLRT2, XPNPEP1, MGP, TVP23C-CDRT4, MFGE8, HID1, DEPDC1, SULF2, MEDAG, EXOC6, MTMR10, SELL, GPN1, OR1E1, TCF7L1, DAPK1, CATSPERT, EXOG,
CTSS, ABCA9, SORT1, USHBP1, SCARA3, FOXC1, ADAMTS9, ASRGL1, SEMA7A, SEMA6B, CYP2S1, ZNF559, MMP21, DUSP4, CABP4, CCDC80, DDX1, KIF21B, NIPAL1, NAB1, ASGR1, ABCG2, CCL2, MARCHF9, CPNE5,
ANKRD28, UBA2, PLEKHO1, BTN3A3, MCCC2, CD74, TAC4, AGPAT5, CD93, C22orf15, TNFSF15, MTUS1, MLKL, CCL28, KIF20B, GOLM1, BMERB1, LDB2, PRICKLE2, KIAA1549, GPR146, SMC1B, DIPK2A, ZNF195, MARCHF1,
NMRK1, RGS3, HLA-DRB1, NPFFR2, LMNB1, MANSC1, MRPL15, TGFBRAP1, MSH4, ST20-MTHFS, GABPB1, C18orf54, MMP10, PITRM1, HAPLN3, GAB2, LHX6, URB2, ARF6, FECH, C2CD4B, OR2AP1, CD34, TIAM2, CCDC122,
DRC8, ARHGEF6, RHOJ, OR2F1, ZNF525, ITGBL1, NUDT4B, INO80, TLR3, SLC7A7, CFAP97, DYNC1I1, GFRA1, ZMYM3, KDM5D, AGMO, F8A2, IL33, TUBA4A, LPCAT2, SKIDA1, PLCD4, FAM76B, NLRP4, STAG3,
FBXO39, AKR1C2, C6orf141, PRRG3, DRC11, CTSB, BRD8, CEACAM1, ARRB1, DOCK10, TRERF1, HOXA9, PTK2, TCIM, C2CD4D, CASP6, COL21A1, STMN3, MMP28, PTK7, USP4, RAB29, GRAMD1C, RCBTB2, DOCK6,
CRY1, FYN, TRPV2, SLC5A4, CLDN5, ZNF135, NOL9, RFTN2, VRK1, DAB2, MAST4, ANKEF1, EMILIN1, BMS1, RBM5, ERG, SVIP, RGS17, CXADR, COASY, EML6
